Organism: Mus musculus
Source: Enrichr library RNAseq Automatic GEO Signatures Mouse
Set type: genes differentially expressed between conditions of a GEO RNA-seq study

Up-regulated or higher (250):
Chkb, Fads3, Lzts2, H2-Q5, Ces1f, Unkl, Gm15368, Pcdhgc3, Cnn2, H2-T5, Rapgef4, Art2a, Tnfrsf11a, Gsdmc, Tacc2, Arhgef28, Tiam2, Aldob, Spata13, Tns1, Ces2c, Nyap1, Clip2, Rtn4, Dhx35,
Pnpo, Tbc1d15, Cda, Nacad, Phospho1, Acsf2, Synm, Mfap3l, Igsf9b, Nsmf, Slc25a39, Fblim1, Fmo5, Pkig, Gnl1, Wdtc1, Mylk, Entpd5, Adgrl1, H2-Q10, Slc8a1, H2-Q2, Ang, Glcci1, Bkgd,
Pmm1, Cdc50b, Pltp, Capn2, Fam234a, Pdlim4, Rec8, Gsdmc4, Aldh3b1, Des, Tom1l2, Gsdmcl2, Thra, Ces2a, Retsat, Crim1, Tst, Adh5, Ank, Slc23a2, Abcc1, Btbd8, Cd248, Tspan3, Scin,
Slc16a1, Ccnd2, Cd44, Adnp2, Lbh, Spred2, Atp2b1, Kansl3, Scgb2b17, Trak2, Tmem184b, Aldh7a1, Cc2d2a, Isoc2a, Abca2, Ugt1a6a, Snph, Gca, Gal3st2c, Sik1, Pkmyt1, Marveld1, Ighm, Zfyve9, Cand2,
Aoc3, Mta1, Prdx6, Enpp4, Pitpnm3, Aoc1, Ank3, Zdhhc1, Fhl1, Tsku, Pla2g3, Hunk, Anks6, Sult1a1, Gas7, Fcho1, Mtss2, Clca1, Nefl, Arg2, Unc5b, Mmd, Prss23, Ces2d-ps, H2-Q1,
Popdc2, Pdlim7, Tmem94, Dipk1a, Cyp2c55, Epb41l1, Ihh, Mast2, Slc4a2, Acacb, Fabp2, Tgfbr3l, Farp2, Irf2bpl, Hipk2, Ankrd40, Cox7a1, Sema5a, Sptbn2, Utp14b, Fgfrl1, Sectm1a, Vcl, Nfic, Megf8,
Acadvl, Ca1, Hdac5, Atp2b4, Pacs2, Dgkg, Usp35, Adck5, Tnni1, Dyrk1b, Kctd17, Selenbp1, Dmpk, Ilk, Zfp629, Mmp15, Rfc2, Bspry, Agpat3, Acaa1a, Btbd2, Abcb1a, Arhgap20, Wls, Ankrd9,
Hao2, Tlr2, Adam15, Sack1d, Tnxb, Ckb, Tppp3, Tmem171, Gpc1, Utp20, Igfbp6, Bcorl1, Zan, Ces1g, Abcb6, Dusp10, Rnf152, Ahcyl2, Tagln, Cables1, Prnp, Actg2, 1810065E05Rik, Ttc39b, Igdcc4,
Cavin1, Lrfn3, Hsd3b3, Ano10, H2-T11-ps, Eno3, Ugt1a2, Rims3, Gsdmc2, Shank2, Gstm3, Entrep1, Arrb1, Ugdh, Tead1, Nr1d1, Rbms2, Rfx2, Loxl1, Slc16a9, Mogat2, Jph2, Fndc1, Dbp, Slc35d1,
Hmgcs2, Slc26a2, Palld, Acsl3, Hectd4, Thumpd3, Zyx, Adamts18, Lmna, Ltbp4, Pkhd1l1, Mapre3, Pmp22, Smtn, Tmt1a, Poll, Tsc22d1, Por, Hcrtr1, Iqsec1, Cfap410, Mroh2a, Dio1, Mat2a, Sec14l2

Down-regulated or lower (250):
6430548M08Rik, Acot11, Acp5, Adamts15, Adamtsl2, Adgra3, Aldh1l1, Alg2, Alpk1, Anks4b, Anxa11, Aqp4, Arpc3, Asah1, Tat, Atp10b, B3gnt5, B3gnt7, Baz1a, BC025446, BC030870, Bcl2l15, Bfar, Bmf, Bmp3,
Bnip3, Brwd3, Btla, C2cd2l, C3, Cadps2, Capn7, Card14, Ccdc116, Ccdc117, Ccdc186, Ccdc93, Ccr1, Cd38, Cdyl, Ceacam20, Cfh, Chil3, Chst4, Clca4b, Clec2h, Cnbd2, Col6a5, Cracd, Ctsk,
Cxcl13, Cyp2d34, Cyp2d9, Daam1, Denr, Dhrs9, Dnaja1, Dnajc3, Dpagt1, Draxin, Duox2, Duoxa2, Dynll1, Eaf2, Efhd2, Eif1a, Eif2s2, Eif4ebp1, Eif4ebp3, Eps8, Ero1a, Exoc5, Fam3b, Fas, Fcgr2b,
Fndc3a, Fry, Fut2, Fut8, Fzd3, Gk, Gm12891, Gm14300, Gm15280, Gm6710, Gm8540, Gm9195, Gmppb, Gna14, Golga1, Gpr171, Gprin3, H13, Hdc, Hp, Hspa13, Hspa5, Hspa8, Ifi205, Ifit1bl1,
Ifit1bl2, Igfbp5, Il18, Il1a, Il23r, Il7r, Iqgap2, Kctd5, Khdc4, Ldah, Lgalsl, Lgi2, Lgr4, Lrg1, Lxn, Ly6g, Ly6m, Manf, Mcfd2, Mfsd2a, Mgp, Mkrn2os, Mmp10, Mmp3, Mgat2,
Mpi, Muc13, Myo5c, Narf, Nckap5, Net1, Nlrc4, Nlrx1, Nme2, Nos2, Nostrin, Nsf, Nucb2, Nudcd1, Osgin2, Pals1, Pag1, Pappa2, Parvg, Pde11a, Pdk1, Per2, Pi15, Pik3c2g, Pkib,
Pkm, Pla2g2a, Pla2g4f, Pla2g5, Pld1, Plet1, Ppp1r14d, Prr13, Prss27, Ptges, Ptk6, Ptpn12, Rab11a, Rab8b, Rassf6, Rbm20, Rbm3, Rdh16, Rdh9, Reg3a, Reg3b, Reg3d, Reg3g, Ripk2, RP24-560O24.2,
Rrbp1, Rspry1, S100a11, S100a8, Saa1, Saa2, Saa3, Scnn1b, Sec23b, Serpina10, Serpina3n, Serpinb1a, Sfrp1, Sh2d4a, Sir2l1, Skap2, Slc10a2, Slc13a1, Slc13a2, Slc16a3, Slc1a1, Gda, Slc28a3, Slc30a5, Slc3a1,
Slc49a4, Slc51b, Slc5a9, Slc7a7, Slfn4, Smpdl3a, Sntg1, Snx22, Socs3, Xdh, Spink1, Spon1, Sprr2a2, Sprr2a3, Srp19, Srp54a, Stat4, Stc2, Steap4, Sting1, Stk25, Stom, Sv2c, Syne4, Syt8,
Tars1, Tax1bp1, Tbccd1, Tc2n, Tfec, Tfrc, Tha1, Tifa, Tlr4, Tm4sf20, Tmem39a, Top1, Lcp1, Trim15, Trim40, Tspan4, Ttc39a, Ttn, Ufl1, Uprt, Wdfy4, Xbp1, Zdhhc13, Zfp53, Zfp971

Gene set: Lack Ilcs Dss Colitis GSE135792 1
Study: GSE135792
